# CRCGN017_MCF10A.TP53.M_24H:M03

Organism: Homo sapiens
Source: Harmonizome dataset Carcinogenome Chemical Perturbation Carcinogenicity Signatures
Set type: small molecule perturbation
Association: gene-small molecule perturbation associations by differential expression of gene following small molecule perturbation
Measurement: gene expression by L1000 assay

benzofuran 11.42 um perturbation at 24 h in MCF10A.TP53.M (Carcinogenome)

Increased expression (32):
- KCTD5 (potassium channel tetramerization domain containing 5)
- PEX11A (peroxisomal biogenesis factor 11 alpha)
- TGFBR2 (transforming growth factor beta receptor 2)
- KIT (KIT proto-oncogene, receptor tyrosine kinase)
- LGMN (legumain)
- RAB27A (RAB27A, member RAS oncogene family)
- PACSIN3 (protein kinase C and casein kinase substrate in neurons 3)
- C5 (complement C5)
- HCRT (hypocretin neuropeptide precursor)
- MGAT4A (alpha-1,3-mannosyl-glycoprotein 4-beta-N-acetylglucosaminyltransferase A)
- HLA-DMA (major histocompatibility complex, class II, DM alpha)
- CAVIN2 (caveolae associated protein 2)
- OSMR (oncostatin M receptor)
- PLEKHA2 (pleckstrin homology domain containing A2)
- PPFIA4 (PPFI scaffold protein A4)
- TNFRSF10D (TNF receptor superfamily member 10d)
- MLXIP (MLX interacting protein)
- TLE2 (TLE family member 2, transcriptional corepressor)
- ZNF460 (zinc finger protein 460)
- STEAP4 (STEAP4 metalloreductase)
- CCDC82 (coiled-coil domain containing 82)
- PDE8B (phosphodiesterase 8B)
- STAT5B (signal transducer and activator of transcription 5B)
- ATAD2B (ATPase family AAA domain containing 2B)
- NDUFAF7 (NADH:ubiquinone oxidoreductase complex assembly factor 7)
- TPO (thyroid peroxidase)
- BLTP1 (bridge-like lipid transfer protein family member 1)
- ELOVL2 (ELOVL fatty acid elongase 2)
- EPN2 (epsin 2)
- ZNF510 (zinc finger protein 510)
- ZNF480 (zinc finger protein 480)
- ZNF37A (zinc finger protein 37A)

Decreased expression (20):
PUF60, ARPP19, TUBA4A, CD81, HMG20B, KRT14, DIPK1A, SCRIB, CDK4, GRN, SDC1, BASP1, MAD1L1, STYXL1, NDUFV1, BSCL2, G3BP1, SIGLEC15, PMVK, DDN
